Organism: Homo sapiens
Source: Enrichr library RummaGEO DrugPerturbations 2025
Set type: genes differentially expressed after treatment with a drug or compound
Resource: https://rummageo.com/

Up-regulated or higher (523):
AADAT ABAT ABCA2 ABCA3 ABCB6 ABCC4 ABCD1 ABHD2 ABHD4 ABHD6 ACADS ACADSB ACADVL ACAP3 ACER2 ACSL1 ADGRD1 ADGRG6 ADGRL1 ADRA2A AGO4 AIDA AIF1L AKAP5 AKR1C2
AKTIP ALDH3A2 ALDH6A1 ALOX15 ALX4 ANGEL1 ANK3 ANKH AP3M2 APH1B APPBP2 APPL2 AREG ARFGEF3 ARHGAP4 ARHGEF26 ARNT2 ARRB1 ARSD ARX ASPHD1 ASRGL1 ASTN2 ATMIN ATOSA
ATP10A ATP1B1 ATP6V0E2 ATP9A ATPAF1 AUH BARD1 BBS4 BKGD BORCS7 BRINP3 BSPRY C11orf71 C13orf46 C1orf115 C4orf50 CAB39L CACFD1 CAPN13 CASTOR2 CBLN2 CBX6 CBX7 CCDC110 CCDC125
CDH26 CDK19 CDK20 CDYL2 CEL CENPN CERS4 CFAP99 CGNL1 CHD3 CHKA CHPT1 CHRNA2 CILK1 CLDN15 CLDND2 CLEC18C CLN5 CMBL CNNM2 CNTN5 CNTNAP4 COA5 COBL COL26A1
COL6A1 COQ6 COQ8A CPE CPNE7 CRAT CREB3L4 CRELD1 CSAG2 CTBP1 CTSF CXXC5 CYB561 CYB5A CYB5R5 CYFIP2 CYP2C19 D2HGDH DBNDD1 DCAF6 DDX53 DEFB132 DEGS1 DENND11 DENND1C
DGAT2 DGKQ DHRS7 DIO3 DIRAS1 DLC1 DNAAF3 DNAH10 DNASE1 DOCK3 DUSP3 EBF3 ECH1 EEIG1 EEPD1 EFCAB12 EFCC1 EFNA5 ELF5 ELOVL7 ENDOD1 ENTPD5 ENTREP2 EPB41 EPB41L1
EPB41L4B EPHA6 EPHB3 EPHX1 EPHX2 ERBB2 ERBB3 ERN1 ETFA ETV1 FA2H FAM13B FAM174B FAM177B FAM234B FAN1 FBF1 FBXL17 FBXO24 FECH FGFRL1 FOLH1 FOXA1 FOXN3 FOXRED2
FSCN2 FYRD1 GAA GABARAPL1 GABRB3 GADD45G GAGE12F GAGE12G GAGE2E GALT GATA2 GBX2 GJB1 GLB1L2 GLIPR2 GLYAT GNAZ GOLM1 GPR155 GPR158 GPT2 GRB10 GREB1 GSE1 GSR
GTF2E1 GTF2H2 GULP1 H2BC12 H2BC21 H4C15 HACD3 HEPH HERC3 HID1 HLA-DMB HMG20B HMGCS2 HOMER2 HOXB13 HOXC12 HPN HPR HSD3B7 HTR2C HTR6 ICA1 IDH1 IDUA IGF1
IL17RC INPP5J INSL6 IP6K2 ISX IVD IYD JAKMIP3 KCND3 KCNQ2 KDM4B KDM6A KIAA0513 KIAA1958 KLHDC8B KLHL23 KLK15 KLK4 KRTAP11-1 LACTB LDHD LGI2 LHX2 LIMCH1 LMF1
LMNB2 LOC102724560 LRIG1 LRRC20 LUZP2 LYNX1 MAFB MAGEA1 MAGEA10 MAGEA3 MAML3 MAN2A2 MANEAL MAOA MAP1B MAPK4 MAPRE3 MARCHF2 MARCKSL1 MAST3 MATCAP1 MCCC1 MED28 MERTK MIMS2
MLPH MMP12 MOGAT2 MORC2 MPC2 MPP2 MPV17L MRNIP MSI2 MTARC1 MTARC2 MTERF4 MTFR1 MTMR9 MYBPC1 MYH14 MYL5 MYO15B MYO6 MYRIP NAAA NAP1L3 NCOA1 NDRG2 NDUFAF6
NECAB3 NEDD4L NEO1 NETO1 NIPSNAP3A NKX3-1 NLGN1 NPTXR NRSN2 NSF NTPCR NUDT16 NUDT8 NUP210 NVL ODAM OSBPL5 OTUD7B OTULINL P4HTM PACSIN1 PAGE1 PARP10 PAX1 PCCB
PCDHB16 PDE10A PDXDC1 PER3 PERCC1 PEX39 PGC PIGH PIK3CB PIK3R3 PIR PKN1 PLA2G4F PLCB4 PLEKHB1 PLEKHH1 PLPP1 PLPP6 PLPPR2 PLXNB3 PMEL PNKD PNPLA7 PODXL PODXL2
POLR2J2 PPFIA2 PPFIBP2 PPM1E PPM1M PPP2R2C PPP3CA PRAME PRKACB PRKCA PRKD1 PRPS1L1 PRR15L PRRT1B PRSS27 PTCH1 PTGR1 PTPRS PURA PYCR1 R3HDM2 RAB17 RAB39B RAB6B RAB6C
RASSF3 RBM47 RDH11 REPIN1 RFX5 RGS9BP RHOU RHPN1 RHPN2 RIMBP3 RIMS1 RIPOR2 RLN1 RNF11 RNF24 ROGDI RORC RPS6KL1 RTN3 RWDD2A SAMD15 SAR1B SARAF SCARB2 SDC3
SDSL SEC11C SECTM1 SEL1L3 SELENBP1 SELENOP SEPTIN3 SEPTIN5 SERINC3 SERINC5 SESN1 SEZ6L2 SFTPA2 SGSH SH3BP2 SH3GLB2 SHROOM3 SHTN1 SLC11A2 SLC12A7 SLC19A2 SLC22A10 SLC22A2 SLC22A3 SLC25A10
SLC25A35 SLC25A4 SLC25A45 SLC25A48 SLC26A11 SLC29A4 SLC30A4 SLC35E2B SLC39A9 SLC44A4 SLC45A3 SLC46A1 SLPI SMCO4 SMIM14 SNRPN SNTB2 SORD SPATA13 SPATA20 SPECC1L SRSF8 SRXN1 SSTR5 ST3GAL1
ST6GALNAC1 STEAP2 STK40 STUM STX3 STXBP5L TAOK3 TBC1D30 TBL1X TBX3 TBXAS1 TERF2IP TERT TFDP2 TFPI THEM6 THTPA TIGD6 TKFC TLCD4 TLE3 TMC6 TMCO4 TMEFF2 TMEM125
TMEM140 TMEM179 TMEM184A TMEM210 TMEM38B TMEM59L TMOD1 TMPRSS2 TMTC2 TMTC4 TNFSF13 TOM1 TOX4 TP53INP1 TP53INP2 TREX1 TRIM24 TRIM68 TRIM73 TRPM2 TRPM8 TRPV6 TSPAN15 TSPAN33 TTC39A
TTLL6 TUB TXNRD1 TXNRD2 UGDH UGT2B17 ULK1 ULK3 UNKL USP54 WNK2 WWC3 ZBBX ZBTB16 ZCCHC24 ZDHHC14 ZKSCAN2 ZNF217 ZNF266 ZNF528 ZNF652 ZNF776 ZNF778

Down-regulated or lower (1051):
ING1, SYT8, FGF1, EGR1, SPRED2, FRMD6, GALNT18, PTGFRN, TSHZ3, PCDH7, CASP10, HAS3, CEP85, ZYX, ARSI, GINS2, WWC2, MED20, PTHLH, ZNF219, IRF2, DPYSL2, NRP2, RFTN1, MBD1,
FDFT1, GNPNAT1, RRAS2, PDLIM4, CA12, LGALS3, BNC1, PLAT, WDR54, ARMCX1, CENPV, CD24, LGALS1, FEN1, LOC102724023, INCENP, LMO7, FERMT1, KIF18B, SPHK1, PTAFR, MPG, PLK2, CCNB1, COL4A2,
AP1S3, HNRNPM, TSKU, HOXA9, CLDN11, EMP2, LMCD1, BLACAT1, GINS4, TOR4A, RAP1GDS1, ESYT2, B2M, RAB38, CHTOP, MMP9, MAP3K6, MAP3K20, SCG5, SIRPA, VANGL1, G3BP1, KIFC1, CRIM1, DHX33,
S100A7, TSPAN5, HR, POLR1H, IFITM2, ZFP36, XYLT2, DMRTA1, GRAMD2B, SHCBP1, GLUL, OPTN, KCNC4, DCBLD2, LZTS1, REXO2, FNDC3B, CKAP4, MYO5B, TGIF2, COL7A1, BDKRB2, SPARC, SLC20A2, PORCN,
MFGE8, DENND2B, RYK, YWHAH, CRIP2, REC8, PADI3, FXYD3, VEGFB, UBE2D3, CD68, EYA2, PPP1R14C, IL1RAP, TNFAIP3, CSTA, MYO10, CMTM3, DEDD2, HEG1, MRPS10, FMNL3, SLC16A1, ETV4, PAFAH1B2,
PRDM4, COL4A1, PROSER2, CX3CL1, CCN2, DIPK2A, SERPINB5, BHLHE40, CLIC3, PDCD1LG2, GPC1, SLC7A6OS, SLTM, UPP1, CDC42EP5, MYORG, LRIG1, AFDN, HNRNPAB, SNX9, TMEM184B, ANPEP, DUSP5, THBD, GALNT6,
ARPC5, VSIR, AURKA, HOXA4, MCMBP, THBS2, ARMCX2, ENTPD7, TMEM43, PLEKHA2, CXorf38, CWF19L1, PAQR7, CNN3, MT2A, TRIP10, ALDH1A3, DRC11, ROBO1, CD9, ARHGEF7, SSH1, CALU, PHF5A, AMIGO2,
TRIM7, HJURP, TGFB1, SRGAP1, SH3BGRL3, ADGRA3, NRG1, TIPARP, PRIM2, CBFB, GBP6, CD82, PCSK9, AFAP1L1, RBMX, CALM1, SLC31A2, SLC38A1, SQLE, MVD, HSPG2, PXDN, HOXD9, GPR39, TGFA,
MMP28, SSRP1, TFPI2, SPESP1, C3, SND1, DTX4, APOL6, ADM, MLLT11, EZR, DAB2IP, RTN4, PAPSS1, MED14, GJA5, SH2B3, TMEM50A, BMAL1, DSC3, RHCG, AGFG1, PFN2, CSNK1E, RABGEF1,
NCKAP5L, TCOF1, TFCP2, LOXL2, FBXL19, TES, COL4A6, EPB41L2, PYDC1, MELK, MAPK13, PARD6G, RRBP1, DSE, SH3PXD2A, MAP1LC3B, ADH5, SLC7A5, ZNF750, ERO1A, LAPTM4B, TMCC3, MARVELD1, PRPF4, TENT5B,
ADPRH, CYP26B1, SULF2, KLF6, ITM2B, PKP2, METTL9, S100A3, ANXA4, NUP37, HPSE, ARHGAP40, LRATD1, WWTR1, CD274, ISYNA1, MICA, E2F8, P4HA2, ACTL6A, CGAS, MALL, STK24, AJUBA, TNFRSF21,
HNRNPK, LDLR, PPP1R18, SLC25A43, BUD13, TAGLN3, PYGL, CXCL1, MCAM, TPX2, DUSP7, TWIST2, DUSP4, IFFO2, ZNF697, MCM3, MAPRE1, WDFY2, KRABD1, EYA4, PABPC4L, PPP3CA, ARHGEF17, TACSTD2, E2F7,
TLE4, AURKB, CLIP2, SWAP70, SLC25A12, RGS19, HOXD4, KRT76, SERPINH1, NPTN, TRIO, SPRY2, MYO1E, S100A10, MRC2, PLEKHG2, CDCA4, PDLIM7, DYRK2, EIF3C, KLF5, FHL2, NAV2, JAK1, PEAR1,
LYPD3, AKAP12, PLSCR3, SLCO3A1, FBXO7, HLA-A, RASAL2, IL4R, TIAM1, PUS1, SEC24D, SPTLC1, PRSS22, NHSL1, FSTL3, HPRT1, DLL1, LAMP1, SOCS2, FGFR2, PBX2, PDIA6, KRT81, ZNF185, SMTN,
MSANTD3, RAB31, SFPQ, ENG, NFKB1, UXS1, RHOG, NMT1, SPTBN1, MFAP2, GSTP1, GNG12, AGRN, APOBEC3C, KANK1, ERC2, SEC14L3, MAST4, RUNX1, AATF, TBC1D2, KRTAP2-3, DNAJC9, HMGN4, LRRC59,
SYNPO, SDC4, CLDN1, EML2, RRP1B, ERAP1, B4GALT1, CLIC4, CYB5R2, CDCA2, LRIG3, BFAR, MEST, SPATS2L, CNTNAP1, LOC102724428, APCDD1L, CSF2, EXTL3, ARHGAP25, SPRED1, NCEH1, CCNA2, SAFB, GIMAP8,
RGPD1, SEMA4B, FAM181B, SMARCD1, FOXL2, KDSR, IGFBP7, MSRB3, MYCBP2, ZBED2, CDC42EP3, CRYBG2, TCF20, B3GNT9, INAVA, GADD45A, PLTP, SLC1A5, SOAT2, PRTFDC1, SLC6A11, PAX8, PRXL2C, OCIAD2, PDE4DIP,
IQGAP1, KLF13, CDC42EP1, SDR42E1, CCBE1, B3GNT2, SH3BP1, CCDC8, TXNDC5, SNAI2, RAP2B, ACOT7, SLC71A2, RRM2, COQ2, HLA-C, HOXB2, LTBP3, SLPI, S100A14, ACSF2, EDEM1, AHNAK, IRS1, DSPP,
IL7R, FAT1, SKA3, LGALS3BP, CORO2A, SERPINB1, GALNT2, HROB, TGOLN2, STARD5, MUC16, SLC20A1, SORBS3, GJB6, SOX15, TNFRSF12A, DBNDD2, CCNA1, ZFP36L2, SMAD3, TMEM40, SPRY4, SOX13, BAK1, EPHB2,
UNC13D, RNF43, EWSR1, GSDME, LDHA, ANO9, EFHD2, PALM2AKAP2, CD59, TM7SF3, NT5DC3, SLC39A13, FKBP1B, CTIF, PTPRE, TINAGL1, MFSD2A, ARPC2, MICALL1, BCL10, NID2, SOX21, FST, MCC, UBE2C,
HLA-E, CDC50B, SMOX, BUB1, SNX7, RNF8, TTPAL, EFNB1, MGAM, PHF19, KCNK1, SCD, UBASH3B, ITGA3, PITPNC1, CAP1, SEMA4C, SOX7, IL24, CTNNB1, MXRA7, ITGB5, ZNF629, YBX3, SYK,
NCAPH, CDT1, RAB32, FRMD4A, ETS1, HMGA1, SLC35D1, XDH, PABPC4, PLP2, ENTPD3, CHST15, MICOS10-NBL1, FYB1, DHRS9, IL22RA1, GPR87, PITPNB, RBFOX2, SOWAHC, SGK1, MMP1, IER5, CLSTN1, SP140L,
TMEM265, NOD1, MYO1D, FOSL1, CEP15, CEACAM1, HOMER3, ABRACL, TCF19, SLC2A9, SMIM43, ARL4D, SNX33, LAMB1, ECE1, RNF103-CHMP3, CCL20, LHX1, ENC1, EXOC6B, ABCC3, MAP4K4, SRSF2, CMTM7, PRR11,
WTIP, DDIT4, PPP1R13L, HNRNPUL1, KIFC3, ADORA2B, WFDC2, BACE2, GINS3, CKS1B, CAVIN1, COLEC12, DDX39B, ANTXR2, STARD13, IGF2, C1QTNF6, PRKAG2, SLC35G2, KDM1A, RPS6KA4, ESRP1, SOX9, GPR153, IRS2,
CORO1C, POU2F2, RALB, AOX1, RIBC2, ETNK2, CTSZ, FLII, AMOTL1, ARHGEF28, IRF2BP2, RANGRF, MICAL2, EMP1, ZFP36L1, KCNK6, LAMA4, GANC, PANX1, MYOF, NECTIN1, KIF13A, PLAUR, ADIRF, HES2,
PNO1, TIMP3, RARG, CFAP251, NDC1, SSR3, GNAI2, SPRR2E, FKBP9, POLR1E, SERPINE2, S100A9, CPA6, UGCG, CDCA7, STAT6, CAPN2, TMEM154, NELFE, KIAA0040, WNT7A, TSPAN4, SDC1, FSCN1, SKA1,
KCMF1, PACSIN3, ETV5, PDGFA, AKR1E2, CHRNB1, AGMAT, MXD1, UHRF1, GPSM3, DERA, ALS2CL, HBEGF, PPP4R1, ESS2, CACUL1, CDA, KRT9, VDR, GNL1, TRIOBP, ETV6, PPL, TRIM56, KIF4A,
ALDH7A1, DTD1, CISH, SLBP, TCF7L1, SH3TC2, FAM20C, RGS12, PRSS3, SERPINB3, TP63, ITGA2, HSPA8, GPX7, DEPDC7, ELF4, SMYD2, GAS6, CYP24A1, LMNA, SLC14A1, PID1, AGAP1, ETHE1, CYB5B,
B3GNT8, PGM1, NSG1, CDCA7L, CEACAM6, THSD4, SEMA7A, SERINC2, VANGL2, LAMA1, KCNH8, PHACTR3, CORO2B, MKI67, PRPF38B, EHBP1L1, MTHFD1, LMBR1, PERP, LFNG, FOSL2, ZNF496, STON2, TRPV4, HMG20A,
FXYD5, GARS1, CSRP2, PLCB3, BLCAP, KRT13, KCNQ5, CTNNBL1, PHLDA1, ECM1, PARP8, CALB2, FJX1, LYPD6, DEF6, CXCL3, CPVL, PRC1, ACD, ITPA, AHR, SLC16A2, PALLD, NXN, G0S2,
SVIL, NBPF3, OXSR1, LPCAT4, IFITM3, SERPINB8, DSCAM, OSMR, CAV2, ARL4A, OSBPL10, SERTAD2, MPZL2, EPB41L4A, MGST3, VAMP3, ADAMTSL4, ETS2, WLS, SIAH2, ARPC1B, DGKA, DOCK5, PRSS23, TMBIM1,
FRMD4B, PAMR1, AUTS2, GTSE1, MAD2L1, PLPP6, APP, TNFRSF25, COL18A1, GJD3, LRRK1, CA10, NLRP1, LIX1L, PPP1R8, FSTL1, TFAP2A, OPN3, ARID3B, MUSK, ERLIN1, FOXC2, TAGLN2, RFWD3, BCAR3,
SMAGP, PRSS12, HTRA1, FBN2, NCAPG2, TPM2, EBNA1BP2, PARD3, DUSP6, YWHAZ, TRIP12, PLCH2, TMEM51, EPAS1, SCD5, LUZP1, LGALS9C, CSNK2A2, CCT4, M6PR, RBBP7, SH2D5, METAP1, GRN, CEMIP2,
GNE, MOB3C, FUS, MCFD2, SLIT2, ACOT9, RBM12, ETF1, DTX2, IGSF3, APOL1, SRSF4, NAB2, KLK10, KLK8, TPM4, PLPBP, PKN1, KPNA2, HMGN2, PLPPR5, TFG, CLPTM1, PPP3R1, PWP1,
TRIM47, RCC2, IFI27L2, SLC12A4, PPIC, RABAC1, FDPS, PTPN14, EFEMP1, TRIP6, ANKLE2, LIPG, NEDD9, KRT7, ELOVL4, CEBPD, TNFRSF6B, BMAL2, IFI30, GNB4, ASAP2, HOXD8, SQOR, TSPAN1, AGPAT4,
STK4, YWHAQ, CCND2, TUSC3, PPP1R3C, GNG11, CHST11, KLF7, CCDC80, CAVIN2, DTL, RACGAP1, RIN2, FBLIM1, TRNP1, TEX10, IER3, H3-3B, EPHA1, MFNG, RTKN, CYGB, ATAD3B, STK10, ARHGAP23,
PHYHIPL, ABI1, VIM, LPCAT2, VASP, ACCS, MTHFD1L, STK17A, IFNGR2, CAPNS2, SLC16A9, PDLIM1, MSN, GPR161, MAFF, PKMYT1, EXT1, SLC15A4, PNMA1, TGFBI, KRT16, CFH, HSPA5, FRMD5, NIBAN1,
PEG10, QPCT, CASP6, HNRNPF, ARHGEF2, ZDHHC8, SEMA3F, KCNQ3, SORL1, MCM4, TNFAIP1, HOXD11, AREG, LIMA1, FBXO27, MAGEH1, CORO1A, IL1R2, AMOTL2, RBM3, STAT4, IL18, MRTO4, CRYBG1, TTL,
PKN3, KDELR2, PINX1, FAM110C, SRGN, SCRN1, PGAP4, ARL6IP6, PSMB9, KLK6, CYP2S1, DPY19L1, PLEKHG5, RTTN, GALNT14, MCM10, TM4SF1, DHTKD1, WBP11, MST1R, MCL1, COL12A1, GSN, SH2D3A, EPHB4,
GPRC5A, DESI2, TIRAP, AKNA, CRABP2, ITGA6, NPAS2, ADAM8, ZFP92, LTBP1, REPS1, SHFL, PCMT1, RAC2, STMN1, APLP2, MARVELD3, PARVA, ERRFI1, CXCL17, NIP7, NYNRIN, S100A11, LRRC8A, LETM2,
IRF6, COL16A1, PTK2, GSTO1, EGFR, TGFBR2, KPNA7, HOXD10, CPOX, VGLL1, STK11IP, SFSWAP, CHGB, OAT, KLHL5, TMSB4X, TRAPPC12, LRCH1, DKK1, JADE2, MN1, GSDMD, COTL1, ANO6, CDR2,
IPO5, FOXE1, RRAGC, PTPRK, BICD2, DUSP11, GCSAM, CNN2, DNAJA4, BIN3, PLLP, PRNP, GPX3, TCF7L2, ANTXR1, ARL4C, EDARADD, ERG, CTSC, PSTPIP2, FRAS1, ANXA2, EMC1, TFDP1, PRKCQ,
PCNA

Gene set: GSE48812 4 V 5 SULFORAPHANE HUMAN
Study: GSE48812
